Gene list: BRD-K20755323_-666_HA1E_24.0_h_40.0_um
Species: Homo sapiens
Database: Harmonizome dataset LINCS L1000 CMAP Signatures of Differentially Expressed Genes for Small Molecules
Set type: small molecule perturbation
Association: gene-small molecule associations by differential expression of gene following small molecule perturbation
Measurement: gene expression by L1000 assay

Increased expression (86):
- 1060P11.3
- AARS1 (alanyl-tRNA synthetase 1)
- ABCC3 (ATP binding cassette subfamily C member 3)
- ACADVL (acyl-CoA dehydrogenase very long chain)
- AKR1C1 (aldo-keto reductase family 1 member C1)
- AKR1C2 (aldo-keto reductase family 1 member C2)
- AKR1C3 (aldo-keto reductase family 1 member C3)
- ALAS1 (5'-aminolevulinate synthase 1)
- AMDHD2 (amidohydrolase domain containing 2)
- ANPEP (alanyl aminopeptidase, membrane)
- ASNS (asparagine synthetase (glutamine-hydrolyzing))
- ATF4 (activating transcription factor 4)
- AZGP1 (alpha-2-glycoprotein 1, zinc-binding)
- BCL2L13 (BCL2 like 13)
- BCL2L2 (BCL2 like 2)
- C14orf132 (chromosome 14 open reading frame 132)
- CA2 (carbonic anhydrase 2)
- CAMK2N1 (calcium/calmodulin dependent protein kinase II inhibitor 1)
- CBS (cystathionine beta-synthase)
- CCPG1 (cell cycle progression 1)
- CD36 (CD36 molecule (CD36 blood group))
- CD55 (CD55 molecule (Cromer blood group))
- CDKN1A (cyclin dependent kinase inhibitor 1A)
- CEBPB (CCAAT enhancer binding protein beta)
- CHGB (chromogranin B)
- CTSL (cathepsin L)
- CYTIP (cytohesin 1 interacting protein)
- DENND1B (DENN domain containing 1B)
- DNAJB9 (DnaJ heat shock protein family (Hsp40) member B9)
- DUSP4 (dual specificity phosphatase 4)
- DUSP6 (dual specificity phosphatase 6)
- ETV1 (ETS variant transcription factor 1)
- ETV5 (ETS variant transcription factor 5)
- FCGBP (Fc gamma binding protein)
- FTH1 (ferritin heavy chain 1)
- GDF15 (growth differentiation factor 15)
- GLRX (glutaredoxin)
- GPC1 (glypican 1)
- GRB7 (growth factor receptor bound protein 7)
- HERPUD1 (homocysteine inducible ER protein with ubiquitin like domain 1)
- HMOX1 (heme oxygenase 1)
- HSPA6 (heat shock protein family A (Hsp70) member 6)
- HSPA9 (heat shock protein family A (Hsp70) member 9)
- IFNGR1 (interferon gamma receptor 1)
- IL10RA (interleukin 10 receptor subunit alpha)
- ISG20 (interferon stimulated exonuclease gene 20)
- KCNJ2 (potassium inwardly rectifying channel subfamily J member 2)
- LAMP2 (lysosome associated membrane protein 2)
- LST1 (leukocyte specific transcript 1)
- LY96 (lymphocyte antigen 96)
- MLLT11 (MLLT11 transcription factor 7 cofactor)
- MTHFD2 (methylenetetrahydrofolate dehydrogenase (NADP+ dependent) 2, methenyltetrahydrofolate cyclohydrolase)
- NDRG2 (NDRG family member 2)
- NIBAN1 (niban apoptosis regulator 1)
- NQO1 (NAD(P)H quinone dehydrogenase 1)
- PCK2 (phosphoenolpyruvate carboxykinase 2, mitochondrial)
- PDE4DIP (phosphodiesterase 4D interacting protein)
- PFKM (phosphofructokinase, muscle)
- PHGDH (phosphoglycerate dehydrogenase)
- PLIN2 (perilipin 2)
- PMAIP1 (phorbol-12-myristate-13-acetate-induced protein 1)
- PRKACB (protein kinase cAMP-activated catalytic subunit beta)
- PRNP (prion protein (Kanno blood group))
- PRUNE2 (prune homolog 2 with BCH domain)
- QPCT (glutaminyl-peptide cyclotransferase)
- SHMT2 (serine hydroxymethyltransferase 2)
- SIRPA (signal regulatory protein alpha)
- SLC38A1 (solute carrier family 38 member 1)
- SLC67A1 (solute carrier family 67 member 1)
- SLC6A8 (solute carrier family 6 member 8)
- SLC7A11 (solute carrier family 7 member 11)
- SLC7A7 (solute carrier family 7 member 7)
- SPP1 (secreted phosphoprotein 1)
- SULT1A1 (sulfotransferase family 1A member 1)
- SYT1 (synaptotagmin 1)
- TCN1 (transcobalamin 1)
- TMEM176B (transmembrane protein 176B)
- TPP1 (tripeptidyl peptidase 1)
- TRIB3 (tribbles pseudokinase 3)
- TRIM2 (tripartite motif containing 2)
- TST (thiosulfate sulfurtransferase)
- TXNRD1 (thioredoxin reductase 1)
- UCHL1 (ubiquitin C-terminal hydrolase L1)
- VAMP1 (vesicle associated membrane protein 1)
- VEGFA (vascular endothelial growth factor A)
- WARS1 (tryptophanyl-tRNA synthetase 1)

Decreased expression (100):
ZMIZ1, S100A2, DLGAP5, CAV1, TNS3, LAPTM4B, CYTH1, F2R, FABP5, KIF20A, PRSS23, LDLR, SCD5, ANXA3, DHCR7, SCD, LAGE3, DHCR24, H2BC12, SCEL, STAT3, DLC1, NREP, CD24, MARCKSL1,
H2BC12L, MSMO1, TUBB, LAMC2, ACAT2, KLF6, AMD1, SFN, CAV2, ALDH1A3, RPL37A, MYLK, SFPQ, CD47, CDH11, INHBB, GBP1, PDLIM1, EHD1, CYP51A1, SOX4, PTP4A2, MMP7, ERAP2, SPRR1A,
PMEPA1, INSIG1, AURKA, PLK1, PTTG1, C6orf62, CCL2, ENC1, SORD, CENPA, AUTS2, COL5A1, EFEMP1, CDC42, RPL22, STMN1, BHLHE40, ANP32A, NFKBIA, LMCD1, SQLE, SLC26A2, PEG10, GALNT2, GADD45B,
HES1, IDI1, UBE2C, PGC, CDA, TAGLN2, GALNT10, MARCKS, CLIC3, CDCA3, NPR3, SNRPE, IFITM1, LUM, IGFBP3, CNN3, GNB1, HMGCR, ENO1, HMGCS1, MLF1, MATN2, EPHB2, NEDD9, TM4SF1
